CPC017 ASC 24H-brl 15572 hydrochloride-10.0
Homo sapiens, Enrichr library LINCS L1000 Chem Pert

Set type: genes differentially expressed after treatment with a drug or compound
Resource: https://clue.io/

Up-regulated or higher (52):
- ACTL7A (actin like 7A)
- ADAP1 (ArfGAP with dual PH domains 1)
- APEH (acylaminoacyl-peptide hydrolase)
- ARL2BP (ARF like GTPase 2 binding protein)
- BIRC5 (baculoviral IAP repeat containing 5)
- BNIP3 (BCL2 interacting protein 3)
- CEP104 (centrosomal protein 104)
- CLEC16A (C-type lectin domain containing 16A)
- CRTAP (cartilage associated protein)
- CYP1A2 (cytochrome P450 family 1 subfamily A member 2)
- DPT (dermatopontin)
- DTNA (dystrobrevin alpha)
- EDEM1 (ER degradation enhancing alpha-mannosidase like protein 1)
- ESR1 (estrogen receptor 1)
- FAM234B (family with sequence similarity 234 member B)
- FBLN2 (fibulin 2)
- FERMT2 (FERM domain containing kindlin 2)
- GINS3 (GINS complex subunit 3)
- GPATCH8 (G-patch domain containing 8)
- GRK6 (G protein-coupled receptor kinase 6)
- HAVCR1 (hepatitis A virus cellular receptor 1)
- HSPG2 (heparan sulfate proteoglycan 2)
- HTR5A (5-hydroxytryptamine receptor 5A)
- HUNK (hormonally up-regulated Neu-associated kinase)
- HUS1 (HUS1 checkpoint clamp component)
- IFT74 (intraflagellar transport 74)
- IGHM (immunoglobulin heavy constant mu)
- INHBE (inhibin subunit beta E)
- INPP4A (inositol polyphosphate-4-phosphatase type I A)
- INTS9 (integrator complex subunit 9)
- ITGA2B (integrin subunit alpha 2b)
- ITIH3 (inter-alpha-trypsin inhibitor heavy chain 3)
- JMJD7 (jumonji domain containing 7)
- KAZN (kazrin, periplakin interacting protein)
- KIAA0753 (KIAA0753)
- L1CAM (L1 cell adhesion molecule)
- LOX (lysyl oxidase)
- MBNL1 (muscleblind like splicing regulator 1)
- NOX4 (NADPH oxidase 4)
- NUP210 (nucleoporin 210)
- OR1D2 (olfactory receptor family 1 subfamily D member 2)
- OTOF (otoferlin)
- PLEKHH3 (pleckstrin homology, MyTH4 and FERM domain containing H3)
- PREPL (prolyl endopeptidase like)
- PTPRO (protein tyrosine phosphatase receptor type O)
- RBKS (ribokinase)
- SOX11 (SRY-box transcription factor 11)
- SYNRG (synergin gamma)
- TALDO1 (transaldolase 1)
- TANC2 (tetratricopeptide repeat, ankyrin repeat and coiled-coil containing 2)
- TDRD3 (tudor domain containing 3)
- UBR7 (ubiquitin protein ligase E3 component n-recognin 7)

Down-regulated or lower (38):
- ACOX1 (acyl-CoA oxidase 1)
- AKR1C1 (aldo-keto reductase family 1 member C1)
- ANXA2P1 (annexin A2 pseudogene 1)
- ANXA2P2 (annexin A2 pseudogene 2)
- APOE (apolipoprotein E)
- ARID1A (AT-rich interaction domain 1A)
- ARIH1 (ariadne RBR E3 ubiquitin protein ligase 1)
- ARRB2 (arrestin beta 2)
- ARTN (artemin)
- ATP2A3 (ATPase sarcoplasmic/endoplasmic reticulum Ca2+ transporting 3)
- ATP2B2 (ATPase plasma membrane Ca2+ transporting 2)
- ATP4A (ATPase H+/K+ transporting subunit alpha)
- BBX (BBX high mobility group box domain containing)
- BLNK (B cell linker)
- BLOC1S1 (biogenesis of lysosomal organelles complex 1 subunit 1)
- BLVRA (biliverdin reductase A)
- CCL5 (C-C motif chemokine ligand 5)
- CCND3 (cyclin D3)
- CDH2 (cadherin 2)
- CENPM (centromere protein M)
- CEP83 (centrosomal protein 83)
- CHD3 (chromodomain helicase DNA binding protein 3)
- CPNE6 (copine 6)
- CRCT1 (cysteine rich C-terminal 1)
- DEPDC5 (DEP domain containing 5, GATOR1 subcomplex subunit)
- DLG3 (discs large MAGUK scaffold protein 3)
- DOK4 (docking protein 4)
- EHMT1 (euchromatic histone lysine methyltransferase 1)
- FOS (Fos proto-oncogene, AP-1 transcription factor subunit)
- FUBP1 (far upstream element binding protein 1)
- GFI1B (growth factor independent 1B transcriptional repressor)
- GYPA (glycophorin A (MNS blood group))
- HCG4 (HLA complex group 4)
- HESX1 (HESX homeobox 1)
- IKBKB (inhibitor of nuclear factor kappa B kinase subunit beta)
- IKBKE (inhibitor of nuclear factor kappa B kinase subunit epsilon)
- NTRK2 (neurotrophic receptor tyrosine kinase 2)
- SMARCA4 (SWI/SNF related BAF chromatin remodeling complex subunit ATPase 4)
